# CPC007 HA1E 6H-geldanamycin-10.0

Organism: Homo sapiens
Source: Enrichr library LINCS L1000 Chem Pert
Set type: genes differentially expressed after treatment with a drug or compound
Resource: https://clue.io/

Up-regulated or higher (64):
- AFF1 (ALF transcription elongation factor 1)
- APOD (apolipoprotein D)
- APOOL (apolipoprotein O like)
- ARHGAP19 (Rho GTPase activating protein 19)
- ARHGEF6 (Rac/Cdc42 guanine nucleotide exchange factor 6)
- ASAH1 (N-acylsphingosine amidohydrolase 1)
- COCH (cochlin)
- CRTC3 (CREB regulated transcription coactivator 3)
- CTSB (cathepsin B)
- CYP2W1 (cytochrome P450 family 2 subfamily W member 1)
- DPT (dermatopontin)
- DSG2 (desmoglein 2)
- EID1 (EP300 interacting inhibitor of differentiation 1)
- EPS15 (epidermal growth factor receptor pathway substrate 15)
- EPS8 (EGFR pathway substrate 8, signaling adaptor)
- EPS8L1 (EPS8 signaling adaptor L1)
- ETF1 (eukaryotic translation termination factor 1)
- FSTL3 (follistatin like 3)
- G6PC2 (glucose-6-phosphatase catalytic subunit 2)
- GADD45A (growth arrest and DNA damage inducible alpha)
- HNRNPA3 (heterogeneous nuclear ribonucleoprotein A3)
- HSPG2 (heparan sulfate proteoglycan 2)
- HSPH1 (heat shock protein family H (Hsp110) member 1)
- IFT46 (intraflagellar transport 46)
- IGHM (immunoglobulin heavy constant mu)
- IGLV6-57 (immunoglobulin lambda variable 6-57)
- IL22RA1 (interleukin 22 receptor subunit alpha 1)
- ITGA8 (integrin subunit alpha 8)
- ITGB3 (integrin subunit beta 3)
- ITGB4 (integrin subunit beta 4)
- KCNC3 (potassium voltage-gated channel subfamily C member 3)
- KIAA0485
- KIF15 (kinesin family member 15)
- MAP2K2 (mitogen-activated protein kinase kinase 2)
- MEIS3P1 (Meis homeobox 3 pseudogene 1)
- MELK (maternal embryonic leucine zipper kinase)
- MT1G (metallothionein 1G)
- MTMR7 (myotubularin related protein 7)
- NBR1 (NBR1 autophagy cargo receptor)
- NCR3 (natural cytotoxicity triggering receptor 3)
- NPAS1 (neuronal PAS domain protein 1)
- NPBWR2 (neuropeptides B and W receptor 2)
- NPM1 (nucleophosmin 1)
- NPM3 (nucleophosmin/nucleoplasmin 3)
- NR2E3 (nuclear receptor subfamily 2 group E member 3)
- NR2F6 (nuclear receptor subfamily 2 group F member 6)
- NRG1 (neuregulin 1)
- NRP1 (neuropilin 1)
- PARD3 (par-3 family cell polarity regulator)
- PHC1 (polyhomeotic homolog 1)
- PHGDH (phosphoglycerate dehydrogenase)
- PMP22 (peripheral myelin protein 22)
- PMPCA (peptidase, mitochondrial processing subunit alpha)
- PNLIPRP2 (pancreatic lipase related protein 2 (gene/pseudogene))
- PTK2B (protein tyrosine kinase 2 beta)
- PTMA (prothymosin alpha)
- RARB (retinoic acid receptor beta)
- RPAIN (RPA interacting protein)
- ST3GAL6 (ST3 beta-galactoside alpha-2,3-sialyltransferase 6)
- TCP10L3 (t-complex 10 like 3 (pseudogene))
- TG (thyroglobulin)
- XK (X-linked Kx blood group antigen, Kell and VPS13A binding protein)
- ZNF586 (zinc finger protein 586)
- ZNF821 (zinc finger protein 821)

Down-regulated or lower (37):
TLE1, HBB, ACYP2, PRCP, CCDC92, CYP4A11, ARMH3, GTF2E2, CIAPIN1, EIF2B3, ARHGAP33, CAPRIN1, RECK, MAPKAPK2, CARMIL1, DDX3X, CDK19, FN1, TIPARP, C11orf71, INPP1, NALF2, SATB1, ZSCAN12, CBX8,
FAM149A, ZYX, EID1, NUS1P3, FRS2, ATN1, CDC23, PLSCR1, TP53BP1, UBE2J1, CAPNS1, NOP14-AS1
